Gene set: CRCGN012_HEPG2_24H:N17
Species: Homo sapiens
Database: Harmonizome dataset Carcinogenome Chemical Perturbation Carcinogenicity Signatures
Description: aroclor 1016 2.43 um perturbation at 24 h in HEPG2 (Carcinogenome)
Set type: small molecule perturbation
Association: gene-small molecule perturbation associations by differential expression of gene following small molecule perturbation
Measurement: gene expression by L1000 assay

Increased expression (20):
- CYCS (cytochrome c, somatic)
- HERC6 (HECT and RLD domain containing E3 ubiquitin protein ligase family member 6)
- MLLT11 (MLLT11 transcription factor 7 cofactor)
- CHN1 (chimerin 1)
- CBR3 (carbonyl reductase 3)
- NUDT9 (nudix hydrolase 9)
- GPER1 (G protein-coupled estrogen receptor 1)
- EPN2 (epsin 2)
- TCEAL4 (transcription elongation factor A like 4)
- PRR15L (proline rich 15 like)
- ADRB2 (adrenoceptor beta 2)
- CA3 (carbonic anhydrase 3)
- HAPSTR1 (HUWE1 associated protein modifying stress responses)
- MCM3 (minichromosome maintenance complex component 3)
- NDUFA13 (NADH:ubiquinone oxidoreductase subunit A13)
- SLC4A8 (solute carrier family 4 member 8)
- CDH10 (cadherin 10)
- TFEC (transcription factor EC)
- ACE2 (angiotensin converting enzyme 2)
- SNX7 (sorting nexin 7)

Decreased expression (21):
- ST6GALNAC2 (ST6 N-acetylgalactosaminide alpha-2,6-sialyltransferase 2)
- CDC20 (cell division cycle 20)
- CDKN1B (cyclin dependent kinase inhibitor 1B)
- CNDP2 (carnosine dipeptidase 2)
- PPP2R5E (protein phosphatase 2 regulatory subunit B'epsilon)
- LDHD (lactate dehydrogenase D)
- THAP11 (THAP domain containing 11)
- TARBP1 (tRNA guanosine 2 -O-methyltransferase TARBP1)
- UGDH (UDP-glucose 6-dehydrogenase)
- PECR (peroxisomal trans-2-enoyl-CoA reductase)
- MAPK13 (mitogen-activated protein kinase 13)
- CHMP4B (charged multivesicular body protein 4B)
- PCNA (proliferating cell nuclear antigen)
- NRIP1 (nuclear receptor interacting protein 1)
- RPS6KA1 (ribosomal protein S6 kinase A1)
- TRAPPC6A (trafficking protein particle complex subunit 6A)
- ITFG1 (integrin alpha FG-GAP repeat containing 1)
- CASP7 (caspase 7)
- HOXA3 (homeobox A3)
- GORASP1 (golgi reassembly stacking protein 1)
- YIPF1 (Yip1 domain family member 1)
